Organism: Homo sapiens
Source: CM4AI KOLF21J CRISPRi Gene Perturbation Atlas, Harmonizome

Up-regulated genes (212):
TM4SF1, CNTNAP3C, RHO, GPR183, H2BW1, KAZALD1, PNPLA1, CLXN, ZNF446, SRMS, GABRD, AFDN, IDE, CERS3, SAMD3, DERA, SGPP1, SLC22A24, CCL22, SEC16A, SLC46A2, GJA3, DHODH, PTGR1, MYOZ1,
VCX3A, TCP11X2, ANGPTL3, OR1C1, SMCO3, PAIP2B, ACSM4, PDE6C, ST3GAL3, DMRTC1, TAS2R13, ANKRD30A, KIAA2012, CD22, FBXO40, CXCR6, TXNDC8, ANO6, KCNJ15, KLF12, CHKB, HCRTR1, HIC1, KDM4A, LY6K,
NGB, APBA2, PNLDC1, CTRB1, NAP1L4, RAPSN, MYOC, NXPH3, NMUR1, NOG, SCARB2, WDR17, NUGGC, SRD5A3, CIMAP1B, GATA6, TNFRSF19, PENK, PRELP, CATIP, LCN12, OPN5, PTP4A1, MPP4, GTSF1,
CHAD, UBQLNL, TOMT, GPR61, KANK2, NCKAP1, PLAC1, IL17REL, SLC10A6, GPI, CCDC122, OR5A2, CHRNA2, PNRC1, LARP7, DEFB108B, IGFL3, MS4A5, LLGL1, GUCY1A1, SRP68, SAMD7, CHD1, DAPL1, WT1,
FGD2, DGKD, MVP, NEK4, NR4A3, PCDHB10, CMTM2, S100B, PLA2R1, ITK, MCUB, ZNF546, HMX3, CDC20B, OR1A1, TMOD4, GNB1, NPR3, TAB2, MFAP4, NEU4, ZNF517, MCEMP1, DMRT1, CLK4,
MUC17, PI16, SERPINB2, TAF7L, GPR26, NEUROD1, COL19A1, CYP2C19, WFDC9, ARHGAP36, CCR7, PGRMC1, NTRK1, PTGFR, IQCF1, NEUROG3, CX3CR1, CD19, FRMD7, COPS7A, GGT5, EXO5, FUT5, MSMP, BTN1A1,
ZAP70, TMPRSS6, ANKRD33B, KLHL18, GRP, ST7, GPRASP3, RUFY1, SDF2L1, SDR9C7, SPAG8, PRM2, NMUR2, ASIC4, IL12RB1, IL21R, SYCP2, FRMPD2, SPINK6, RPE65, APOBEC3H, PRH2, TLE7, IL9R, CDK5R2,
TEKTL1, IYD, FABP1, TLR6, GYPB, GLOD5, DMRTC1B, BOD1L1, GASK1B, PGAM4, TAS2R43, WNT10B, HTR5A, SPI1, ZMAT1, CYP2C9, RMP64, FBRS, ZNF432, TPTE, GPR55, C1orf87, EXOSC4, SIRPB2, WIPF2,
AIPL1, SH2D6, UNC45A, P4HA1, CAPN9, ACOT12, CLDN34, FBXO47, GFI1, HSPA6, MRPL39, ZSCAN23

Silenced gene: UQCC4
